Organism: Homo sapiens
Source: Harmonizome dataset Tahoe Therapeutics Tahoe 100M Perturbation Atlas
Set type: drug perturbation
Association: gene-drug perturbation associations by differential expression of gene following drug perturbation
Measurement: gene expression by RNA-seq

Increased expression (100):
ERO1A, NDRG1, SAMD4A, BACE2, APLP2, PATJ, MEF2A, SMAD3, DOCK5, SPTBN1, ESYT2, RERE, APOL1, MACF1, CEMIP, ITGA2, SLC5A3, MACC1, MUC4, AKAP9, APP, FNDC3B, MYO1E, GBP2, PHF3,
GBE1, EFNA5, FHIP1A, MYH9, FTH1, CP, CTNND1, IGFBP3, ANXA11, NPC1, TGM2, TANC2, PFKFB3, SCD, GPRC5A, DSCAM, SYNE2, SLC35F5, BCL2L1, SPATS2L, STAT3, PDZD8, OPTN, ARHGAP5, ATP1B1,
RAPGEF2, KANSL1, B2M, OSMR, CCNL1, ITGB1, KIF13B, ANO6, PLEC, B4GALT5, NIBAN2, EEF2, SMURF1, PTEN, ZFC3H1, HIF1A, MCL1, ZNF148, NRIP1, RSF1, HLA-A, TMEM51, HLA-E, EZR, YEATS2,
BCAR3, BMPR2, RIN2, MT1E, PPARD, CD2AP, STRN3, BICC1, AKAP13, TAPBP, BOD1L1, TJP1, TNFAIP2, TMCC3, FNIP1, IRAK3, SGPP2, AOPEP, HOMER2, TPM3, ERBIN, SLK, KCNK1, PTPN14, NCOR2

Decreased expression (100):
- TMSB10 (thymosin beta 10)
- HSP90B1 (heat shock protein 90 beta family member 1)
- HSPA5 (heat shock protein family A (Hsp70) member 5)
- PTMA (prothymosin alpha)
- GAPDH (glyceraldehyde-3-phosphate dehydrogenase)
- ASPH (aspartate beta-hydroxylase)
- FTL (ferritin light chain)
- WSB1 (WD repeat and SOCS box containing 1)
- TSC22D2 (TSC22 domain family member 2)
- ANXA2 (annexin A2)
- MMP7 (matrix metallopeptidase 7)
- HMGA1 (high mobility group AT-hook 1)
- HSP90AA1 (heat shock protein 90 alpha family class A member 1)
- IER3 (immediate early response 3)
- HILPDA (hypoxia inducible lipid droplet associated)
- CXCL8 (C-X-C motif chemokine ligand 8)
- PLAU (plasminogen activator, urokinase)
- RPLP1 (ribosomal protein lateral stalk subunit P1)
- G0S2 (G0/G1 switch 2)
- PKM (pyruvate kinase M1/2)
- H1-0 (H1.0 linker histone)
- EIF1 (eukaryotic translation initiation factor 1)
- RPS8 (ribosomal protein S8)
- SQSTM1 (sequestosome 1)
- PCDH7 (protocadherin 7)
- ACTG1 (actin gamma 1)
- VIM (vimentin)
- ABL2 (ABL proto-oncogene 2, non-receptor tyrosine kinase)
- RPL23 (ribosomal protein L23)
- NRG3 (neuregulin 3)
- LAMA4 (laminin subunit alpha 4)
- DTNA (dystrobrevin alpha)
- ELL2 (elongation factor for RNA polymerase II 2)
- ZSWIM6 (zinc finger SWIM-type containing 6)
- MARCKS (myristoylated alanine rich protein kinase C substrate)
- DST (dystonin)
- RPS19 (ribosomal protein S19)
- RPL35A (ribosomal protein L35a)
- HMGA2 (high mobility group AT-hook 2)
- DCBLD2 (discoidin, CUB and LCCL domain containing 2)
- RPS3 (ribosomal protein S3)
- NEDD4L (NEDD4 like E3 ubiquitin protein ligase)
- RPL19 (ribosomal protein L19)
- HNRNPU (heterogeneous nuclear ribonucleoprotein U)
- SLC12A2 (solute carrier family 12 member 2)
- ENO1 (enolase 1)
- S100A10 (S100 calcium binding protein A10)
- ARHGAP26 (Rho GTPase activating protein 26)
- MT2A (metallothionein 2A)
- CANX (calnexin)
- RPL11 (ribosomal protein L11)
- MAML2 (mastermind like transcriptional coactivator 2)
- ADM (adrenomedullin)
- NABP1 (nucleic acid binding protein 1)
- DDIT4 (DNA damage inducible transcript 4)
- MAP1B (microtubule associated protein 1B)
- RPS29 (ribosomal protein S29)
- TPT1 (tumor protein, translationally-controlled 1)
- CALM1 (calmodulin 1)
- RAB1A (RAB1A, member RAS oncogene family)
- ISG15 (ISG15 ubiquitin like modifier)
- RUNX1 (RUNX family transcription factor 1)
- LMNA (lamin A/C)
- MYOF (myoferlin)
- TOP2A (DNA topoisomerase II alpha)
- CD55 (CD55 molecule (Cromer blood group))
- AREG (amphiregulin)
- INTS6 (integrator complex subunit 6)
- BHLHE40 (basic helix-loop-helix family member e40)
- TM4SF1 (transmembrane 4 L six family member 1)
- POTEF (POTE ankyrin domain family member F)
- SEMA3A (semaphorin 3A)
- PLAUR (plasminogen activator, urokinase receptor)
- STAT1 (signal transducer and activator of transcription 1)
- TFRC (transferrin receptor)
- RPS27A (ribosomal protein S27a)
- FGFR1 (fibroblast growth factor receptor 1)
- LAMC2 (laminin subunit gamma 2)
- RPL36AL (ribosomal protein L36a like)
- ARL6IP1 (ARL6 interacting reticulophagy regulator 1)
- RPS21 (ribosomal protein S21)
- FUT8 (fucosyltransferase 8)
- IFRD1 (interferon related developmental regulator 1)
- PTPRJ (protein tyrosine phosphatase receptor type J)
- SH3KBP1 (SH3 domain containing kinase binding protein 1)
- MORF4L2 (mortality factor 4 like 2)
- LDHA (lactate dehydrogenase A)
- TES (testin LIM domain protein)
- RPL28 (ribosomal protein L28)
- KYNU (kynureninase)
- PDIA6 (protein disulfide isomerase family A member 6)
- H3-3B (H3.3 histone B)
- RPS6 (ribosomal protein S6)
- MAP1LC3B (microtubule associated protein 1 light chain 3 beta)
- ANKRD37 (ankyrin repeat domain 37)
- P4HB (prolyl 4-hydroxylase subunit beta)
- CAV1 (caveolin 1)
- BRIP1 (BRCA1 interacting DNA helicase 1)
- HSPA9 (heat shock protein family A (Hsp70) member 9)
- RPS14 (ribosomal protein S14)

Set: Citalopram (hydrobromide)_CFPAC-1
Citalopram (hydrobromide) perturbation in CFPAC-1 cell line (Tahoe Therapeutics)
